GPR84 knockdown 96h MCF7
Homo sapiens, Enrichr library L1000 Kinase and GPCR Perturbations

Set type: genes differentially expressed after knockdown, knockout, mutation or overexpression of the named gene
Resource: https://clue.io/

Up-regulated or higher (300):
LPO LONRF3 VPS11 RPL36 CMKLR2 ABR INPP4B SLC5A4 CD3G EEF1A1 IL11 ASMTL TIMP4 KANK1 RBM7 SYNPO2L EEF1A2 USP29 WHR1 TPM2 PTPN1 BPNT2 SLC66A2 COA4 HBP1
RBM10 THNSL1 TAS2R3 CD2AP ASCL3 NYX SPMAP2 KCNJ4 BFSP2 MFAP3L SLAMF7 RCOR3 AJAP1 CARD14 MTREX SAFB2 KLF9 PUS3 NAIP ARHGEF16 BRWD1 BAG1 OPHN1 TK2 ERG28
PAFAH1B2 G3BP1 NIPBL GATD3 SERINC1 FNBP1L ARMCX4 TRAPPC9 CTSK SH3BGRL CHMP4A NR2F6 HOXC8 SYT5 VAC14 GRK1 GCDH OAZ2 CYP27B1 PFDN6 FAM50B IDO1 TBCCD1 CCDC40 TRMT61A
NDUFAF1 ARSD RAB6A PRPH2 PSMA7 LINC01558 CDK3 HCLS1 FAM3A GALR2 TACR1 TIMM10B RDH5 TIMM44 TMEM223 TFR2 KLHL25 VAMP5 RERGL RPS6 ZSCAN32 ZFHX2 APOL5 ABCA1 SNN
NDST3 RRH VPS13B SHANK2 EIF3I CEACAM5 TAB2 RCL1 MAP4K3 RPSA ABCB8 BCAS4 STXBP2 CPED1 CALU N4BP2L2-IT2 PPARG TIMP3 PKP2 FCN3 RBM6 FBXW10B RPS10 GCN1 NBR1
TMC7 REV1 CERS4 FFAR3 ESR1 TLR8 RNF187 POU6F2 REPS1 HIF3A ERCC1 MYEF2 KIAA0087 HFE THTPA NAGLU MBD5 CSTF2 SRCAP ID2 HOOK2 PLA2G4A CBLIF OTOF ATP5PF
MYBPC3 S100G TAF13 PTTG2 SIKE1 ASMTL-AS1 IFNA14 OR2B2 ITGA2 RAP1GAP MAPK13 RPS23 FCER1G CCNI EEA1 ENTPD7 PCDH11X KIF26B PRKAG2 ROGDI C2CD2 GNAT1 PCYT2 STRA13 RAVER2
AKAP8L SH2D4A APOB ZNF226 ABHD5 HHLA2 SETD4 PIGB JMJD7 BRD7P3 DNAJB6 COL19A1 HAGH EDA RIOK3 CIB1 POLR3F POLL MYO15A LGALS8 CORT FGF16 APBB2 IDH3A TMX2
ZNF484 CHIA CDH1 AARS1 WEE1 OSGEP CYP4A11 RPS18 GPR6 ZNF611 PKMYT1 BTD CDC40 PIGK ADPGK CDKN2A MAB21L4 JPH2 SP100 PURG ENGASE TMC6 CA5A PLA2R1 PMS2P4
COX4I1 KPNA6 CCN3 JCHAIN ZNF471 TTTY2 TBX6 NTN1 SERPINF1 ATG7 TMED1 CD5 UCP1 CD80 HEXIM1 MTSS2 UBE2M PPP2R5A MCCC1 VPS50 NECAB2 H2BC21 ZNF10 HIGD1B RRAGB
ELMO2 RNF17 HLA-DRB6 DLX2 HCRTR1 DNASE1 ZCCHC10 CBFB KIAA1549L RNF122 SKIC8 SCN5A MYH7 PEX16 GCGR PLEKHS1 MAGEA8 TMED9 OPRD1 GTPBP2 UTP3 ZNF44 MBTPS1 RRP8 COPS2
TSC22D3 CLEC1A DDX28 ADGRG1 MTMR3 TOR1B ENPEP NUCB2 FOXE3 MOB4 SPOCK3 NDUFB5 KLRA1P SEPTIN4 RBKS HOXD12 VAV3 EXTL2 PEX5 GGNBP2 IGBP1 TCF7 CA6 ANKRD40CL KCNK13

Down-regulated or lower (300):
ZNF407, TSNAX, CDKL5, PLEKHA2, BLCAP, GP9, MED22, KRT37, PMEL, DSN1, KRT38, SLC45A2, TRMT61B, ASNSD1, PPP2R5E, LRP5L, ADAMTS6, SLC22A5, CDC25A, IQCE, GLP1R, ETV6, CACNA1I, EXOG, TMEM50A,
NEURL1, DLEU2, IGHG1, SNAPC2, GPN1, PWP1, PRPS1L1, MYH11, FRMD4B, ABCB6, MSTN, TGFBR2, KLRC3, ZNF221, MPZL1, LRRC14, OSM, ZMYM3, TNNT3, ERCC3, MYL1, ARSB, NLGN4Y, CHRNA1, KRTAP5-8,
SPTAN1, CHRNA6, ZNF287, MTERF1, IMMT, UBTF, HJURP, SPEG, XPO1, CSF2, ELAC2, RAI2, CSNK1G2, CNTN6, AKAP1, CHRNB4, TSSK2, SLC35B1, WSB1, KIF3C, TRIM46, COG5, GORASP1, KCTD7, PTGES3,
CYP2U1, CYB5A, NUP188, SNTB2, TBR1, KPNA3, GOLGA2, HIF1A, TIMELESS, WDR4, RALGPS2, SLC6A11, SDHB, HS3ST3B1, CPLANE1, POLR1F, PKNOX1, RC3H2, NGB, NACA2, SVIL, ARHGAP1, CACNB1, PDLIM4, SRD5A1,
RNF32, SRRM1, CHD3, SLC29A2, DGCR5, BARD1, HMGA2, PSMB2, C22orf46P, SPIB, PTGDR, CD72, HECW1, RAB3B, QKI, PLXNA1, LATS1, ZNF12, PARP4, LMF1, RASSF8, PARP1, ZFTA, ADAMTS8, SRR,
TSBP1, CDC25B, POLR2I, COPS3, CYLC2, PCNA, RBMS1, TRAPPC2, CFP, GTF2A2, RFXAP, FLII, FBXO24, ARPC1B, MSH3, PKNOX2, DGKQ, POLR2D, A4GALT, BRF1, NSFL1C, MXD4, TUBB1, TLE1, PGAP6,
TUBA4A, TRGV5, OBP2A, SPATA31C2, INTS1, TTC38, GRIK4, CD160, PLEKHM2, SLC5A6, TCP1, NEDD8, PREX2, PRDM16, NBPF10, COLGALT1, KLK3, E2F1, RPL21, APC2, OR10C1, MYD88, CERNA1, KCNH6, SCML2,
PPM1F, TP53BP1, TEX264, RPP38, CPSF6, CRBN, HSD17B3, SMARCD3, SLC6A20, HNRNPR, RAB1B, GPR27, TUBA3D, CSN3, APLNR, TGFA, C5orf22, FAM153A, CSPG5, ENTPD5, EIF2D, CTDSP2, PSMG1, CHEK2, TBX19,
RBMY2FP, UBA3, SET, CYP2A7P1, IL16, NELFA, ATXN7L1, ITGAE, HMG20B, PCMT1, TLL2, PTCD1, PACC1, MAPKAPK3, PRSS23, BUB1, EXTL3, UBR7, WDR11, KIAA0509, PPP1R2C, CCND3, XRCC5, TPRA1, CLBA1,
EBNA1BP2, PPP1R3A, PIMREG, PML, TBKBP1, KIAA0319, ADD1, TSKS, PPEF1, COX10, POU6F1, CDK5R2, REEP2, FGF12, TBC1D29P, LBR, OLFM1, ASPM, TP53, PARD6B, WIZ, MAP1A, MYO1B, OCM2, RINT1,
RPA1, ZNF362, SPTBN4, SPAG5, KLRD1, KIF2C, ZC3H15, PLCH1, SLC34A1, NOD1, NF2, KRT35, STRN4, SEPTIN6, SEC23A, STK16, OPRL1, DDX24, FAM76A, GALK1, GABRA6, KSR1, ANKRD12, GNL3L, FRK,
NKX2-8, PAK2, ATP5MC2, ZZEF1, CORO1B, METTL5, SLC15A1, OPRM1, KANK3, SLC4A1AP, DPP3, LZTS1, WDCP, NFYA, SLC2A6, RPL39, TTLL4, IL37, CBLN1, NPDC1, TRIM66, CCKAR, ELAC1, MAGEB4, RPS3
